Organism: Homo sapiens
Source: Enrichr library L1000 Kinase and GPCR Perturbations
Set type: genes differentially expressed after knockdown, knockout, mutation or overexpression of the named gene
Resource: https://clue.io/

Up-regulated or higher (300):
DNAI4, GNAT3, ADAM22, DDO, SRD5A2, COLQ, H3C6, H4C1, ANKH, TEX41, TAS2R3, CCT8L2, ACTR8, DIAPH3, SPIN2A, RPL32, TAS2R16, FAM204A, LIMS2, LRRC23, HFE, PRDM10, JAK3, FRMD8, IL12RB1,
XIAP, PPBPP2, KRTAP5-9, ACSL6, SLC66A3, ZNF154, ZBTB3, OR1G1, PDC, SRBD1, NMBR, ATP5MC2, KRT32, MC2R, PRDM5, PML, GP6, RPS6KA6, KCNA1, NSUN7, POU5F1P4, ATRX, ZKSCAN8, RPS2P45, PVT1,
TCP10L, MCM3AP-AS1, ECEL1, PCDHGA3, TRIM5, DIAPH2-AS1, KIAA0509, SLC5A4, MTREX, HCG4, KANSL3, RFC1, NDUFAF5, PRO2012, LCOR, GPR12, KLF15, LRRN2, SH2B2, OR6A2, SLC24A1, LRRC49, KLHL18, SLC1A7, FBXO22,
MAML3, ATXN8OS, NEU3, TRHR, CFAP74, NPAT, MYL7, SLC25A30, RAN, SSX7, MCF2, LSM14B, KRT35, KSR1, VIPR2, TIMP1, PDPR, FUBP1, GRIN2B, CDC14B, OR2S2, NFU1, CNOT4, HR44, ZNF835,
MAPK8, QPCTL, FER1L4, LMAN2, TNKS, KRTAP2-4, XCR1, MYOZ3, SCN1A, CCDC30, FAM182B, NOX3, GRIP2, RAB3GAP1, WRNIP1, SCARB1, GPR21, BET1L, RARB, MC5R, CHAT, RNF17, KIRREL1, ADAMTS12, TRMO,
KIAA1654, RHOC, MSH3, CBR1, PRO2964, IL19, SRC, SRRM1, BTN1A1, CRYGB, FSTL4, FLJ11710, FASTKD2, ASIC1, LOC100127972, GUCA1B, ZNF446, YY2, DHRS3, NOP14, SSBP1, ASH1L, GPATCH4, CEP63, CACNA2D1,
IFNA17, SNRNP200, CFAP46, LLPH, OR2B2, GUCY2F, OR10H2, ATP10B, G3BP1, TTC12, ITIH4, TMEM8B, ZNF268, B4GALNT1, TAPT1, ADAMTS6, GDF15, RRH, PTPRJ, ZCCHC4, TNFSF11, GAS8-AS1, FAM76A, GNPTAB, LINC01558,
OR1E1, APP, KIR2DL1, NF1, LGALS13, CDK20, SLC7A5, FAM66D, NPVF, SLC9A5, NTRK3, HECW1, OR7A17, ZC3H13, OR5I1, OR1A2, USP29, H3C12, VENTX, ADCY10, CBX5, HNF1A, CASP2, CATSPERB, C2CD2L,
CLEC4M, PCDHGA8, LPCAT4, TAS2R4, CCR8, HRH4, MTNR1A, CTAGE1, EIF4A1, ASIC4, RPS24, SP3P, ZC3H7B, NIPSNAP3B, DCC, TAAR3P, FOXN3-AS2, DET1, LARP7, UBE2I, TAS2R8, FRAS1, LOC100287483, MEAK7, LINC00474,
STAP2, KBTBD4, OR12D3, DMC1, TAS2R13, SMIM2, OR10J1, KCNK1, F2RL3, PRKCE, IFT56, NFATC1, SLC2A4, CYP2U1, ZNF205-AS1, OCLM, OR11A1, NEUROD2, TRPM3, RGCC, KRTAP1-3, SPAM1, AGK, EPPIN, TGIF2,
OR3A1, POTEKP, TDRD3, GFM1, DHODH, MOGAT2, PLP1, RBFA, ADM, IL5RA, RPS14, MFSD11, C3orf36, NTNG1, FAM86C1P, GPR75, LOC100093698, AFF2, INHBC, TAF1, AOC4P, GML, MGC2889, CHRM2, OR2J2,
MGAT5, ECE2, KLHL35, SH3BP2, KIR3DX1, GRIK3, TSPAN4, TBL1Y, CEBPB, ANKRD34C, GPX5, RNF185, ZNF287, OR1F2P, DHX58, IKZF2, LIMD1, FETUB, RPL37, SGCD, BNC1, PPIA, GRM6, SIRT3, TAAR2

Down-regulated or lower (300):
LYPLA2, NENF, CASS4, RBMXL2, CHRND, DOK2, EWSR1, PDX1, NOL12, WDR55, TIMP3, PEX16, HAND2, ZNF668, SPATA2, PCDHB1, ZBTB6, RRP9, GPR135, MAGIX, INKA2, L2HGDH, MUSK, HCRTR1, CENPT,
AVPR2, CACNA1E, DMWD, RTN2, MCCC1, OR3A2, MLL4, MIIP, ENTPD7, AVPR1A, HEXA-AS1, PAK1, KCNQ1DN, UCP3, ABCB8, PLPPR2, ABO, TBC1D22B, DNAJC28, RGS6, LOC57399, EFR3B, TROAP, SLC38A1, PXN,
IZUMO4, OSBPL7, BPY2, TBX10, DENND1B, HRH2, CENPM, MBL1P, ACKR5, DMP1, ARHGAP35, RPL24, TLX1, KPNA2, TBX4, LHX5, SEMA6C, RANBP2, SQSTM1, IRGC, DUS1L, PRKAA2, TPSD1, ICMT, ZNF225,
GNRH2, LOC100130331, RGP1, RAB4B, H2AC15, PHF3, MPC2, PUS7L, RPL18, FOXRED2, LIM2, KCNK10, SLC25A22, DDX47, FBXO24, MAPK11, SMG5, MTO1, HTR7P1, GNAS, LRP5L, IGH, CACNG1, BNC2, PCDHA2,
EPN1, NEURL1, NDUFA13, CAPN15, CDH15, MFAP3, TLX2, SENP5, ASMT, RND3, ZNF614, TRIP11, WNT1, GDNF, ZSWIM8, TACR1, RAB11FIP3, ABHD8, HNRNPU, ARID1A, CALB1, MAPK3, CHAF1B, AVP, MLLT1,
SYMPK, HSPB6, ATP6V0C, IDS, WNT8B, DMPK, UBA6, ID2B, RPGRIP1, CEP152, GAS2L1, FLJ13224, ARHGEF1, IMPG2, CTNS, RPS29, RAPSN, LOC254896, UBE2A, BCL2, POU4F3, APOL5, VAMP2, HIVEP3, CCS,
MAPK8IP3, PADI1, ADRB1, GPR68, CRYBA2, LBX1, CD63, EXTL3, EML2, LGALS13, TNXB, FKRP, TBKBP1, KLK14, NPAS1, KIR2DL2, ROS1, SHH, RHBDD3, SFRP5, CNOT3, CLTCL1, CEP164, FASLG, VPS53,
SAP30L-AS1, ZNF576, PRX, NTN1, ZNF155, PRRG3, CEMP1, SLC35G2, P2RX2, RPS12, MIP, TRIM3, TRIM62, ETV3, PKD2L2, HROB, SLC25A42, DNAJB12, AMIGO2, CAPN10, HTR2C, TSPAN2, TRMT1, ADGRG3, H4C13,
SIT1, PRPF31, TEX13A, MYOD1, SRRT, SPATA31C2, H2BC3, CLDN11, CNGB1, PPP1R37, NCOR2, LFNG, LOC100130741, LZTR1, BCL2L2, FBXL18, CDK5R2, BIN2, KRI1, WDR25, TBC1D13, RAB3GAP2, RNF126P1, IKZF5, ZNF473,
ZNF787, GP1BB, SMARCD1, ZBTB7B, ZPR1P1, EP300, CRTC1, H1-3, CSF2, SARS1, HUWE1, TSPY1, AP4S1, CABP2, PDIA2, POU2F2, RASA3, CLCC1, LMO1, RNF31, CT55, ZP2, ZBTB32, IFNA6, DKKL1,
DOHH, SLC18A3, PPIL2, LINC03124, KLK15, ADAMTS8, HOXA6, GPR45, GJA8, ZNF276, RGR, NPEPL1, VAC14, KCNS1, FGF8, PNPLA2, CA5BP1, MEF2D, NEUROG3, GRIP1, ZBTB22, DHX34, LRIT1, TRBC2, NECTIN1,
IL11, ZBTB17, FOXB1, NDUFA9, SLC26A1, NOC2L, IGHA1, SENP6, ZNRF4, CENPB, HIF1A, TAOK2, SGSM3, MMP25, IRF2BP1, C22orf46P, ATP11B, ZNF324B, TRIM46, GDI1, CEP250, PLEKHA5, ADRA1D, DDR1-DT, PTPN21

Gene set: ESR1 knockdown 96h HCC515
